Organism: Homo sapiens
Source: Enrichr library LINCS L1000 Chem Pert
Set type: genes differentially expressed after treatment with a drug or compound
Resource: https://clue.io/

Up-regulated or higher (113):
- OR1D2 (olfactory receptor family 1 subfamily D member 2)
- ABI2 (abl interactor 2)
- CMPK1 (cytidine/uridine monophosphate kinase 1)
- C14orf93 (chromosome 14 open reading frame 93)
- FRZB (frizzled related protein)
- TCF12 (transcription factor 12)
- POU3F2 (POU class 3 homeobox 2)
- NPAS2 (neuronal PAS domain protein 2)
- HUS1 (HUS1 checkpoint clamp component)
- DNMT3A (DNA methyltransferase 3 alpha)
- XK (X-linked Kx blood group antigen, Kell and VPS13A binding protein)
- RASA1 (RAS p21 protein activator 1)
- APOBEC3A (apolipoprotein B mRNA editing enzyme catalytic subunit 3A)
- PTPN21 (protein tyrosine phosphatase non-receptor type 21)
- ATOSB (atos homolog B)
- CALU (calumenin)
- APOBEC3B (apolipoprotein B mRNA editing enzyme catalytic subunit 3B)
- CCKBR (cholecystokinin B receptor)
- CAMK2B (calcium/calmodulin dependent protein kinase II beta)
- PEBP1 (phosphatidylethanolamine binding protein 1)
- BEX4 (brain expressed X-linked 4)
- ETF1 (eukaryotic translation termination factor 1)
- DTNA (dystrobrevin alpha)
- DNAH3 (dynein axonemal heavy chain 3)
- KAT8 (lysine acetyltransferase 8)
- PATJ (PATJ crumbs cell polarity complex component)
- EXOG (exo/endonuclease G)
- CYP1A2 (cytochrome P450 family 1 subfamily A member 2)
- L1CAM (L1 cell adhesion molecule)
- RTRAF (RNA transcription, translation and transport factor)
- DDX42 (DEAD-box helicase 42)
- OTUB1 (OTU deubiquitinase, ubiquitin aldehyde binding 1)
- EIF4B (eukaryotic translation initiation factor 4B)
- IL16 (interleukin 16)
- CFH (complement factor H)
- CYP11A1 (cytochrome P450 family 11 subfamily A member 1)
- ATXN10 (ataxin 10)
- ITGBL1 (integrin subunit beta like 1)
- PPIL2 (peptidylprolyl isomerase like 2)
- HYOU1 (hypoxia up-regulated 1)
- IGF1R (insulin like growth factor 1 receptor)
- MT1G (metallothionein 1G)
- MAP2K2 (mitogen-activated protein kinase kinase 2)
- ATP6V0A2 (ATPase H+ transporting V0 subunit a2)
- SYNRG (synergin gamma)
- ARFGEF1 (ARF guanine nucleotide exchange factor 1)
- LAMB4 (laminin subunit beta 4)
- ARG1 (arginase 1)
- DLD (dihydrolipoamide dehydrogenase)
- IL22RA1 (interleukin 22 receptor subunit alpha 1)
- ADGRG1 (adhesion G protein-coupled receptor G1)
- TICAM1 (TIR domain containing adaptor molecule 1)
- SHTN1 (shootin 1)
- COCH (cochlin)
- LDLRAP1 (low density lipoprotein receptor adaptor protein 1)
- BNC2 (basonuclin zinc finger protein 2)
- NBR1 (NBR1 autophagy cargo receptor)
- GFPT1 (glutamine--fructose-6-phosphate transaminase 1)
- PLPBP (pyridoxal phosphate binding protein)
- FERMT2 (FERM domain containing kindlin 2)
- PTMA (prothymosin alpha)
- LRPAP1 (LDL receptor related protein associated protein 1)
- AAK1 (AP2 associated kinase 1)
- RAB3GAP2 (RAB3 GTPase activating non-catalytic protein subunit 2)
- AURKA (aurora kinase A)
- HAVCR1 (hepatitis A virus cellular receptor 1)
- IFT81 (intraflagellar transport 81)
- TJP1 (tight junction protein 1)
- AHCYL2 (adenosylhomocysteinase like 2)
- KCNQ2 (potassium voltage-gated channel subfamily Q member 2)
- NOX5 (NADPH oxidase 5)
- LDHC (lactate dehydrogenase C)
- ITIH3 (inter-alpha-trypsin inhibitor heavy chain 3)
- NOLC1 (nucleolar and coiled-body phosphoprotein 1)
- TAF5 (TATA-box binding protein associated factor 5)
- COPZ2 (coat protein complex I subunit zeta 2)
- MLLT11 (MLLT11 transcription factor 7 cofactor)
- CCL18 (C-C motif chemokine ligand 18)
- MFNG (MFNG O-fucosylpeptide 3-beta-N-acetylglucosaminyltransferase)
- DUSP14 (dual specificity phosphatase 14)
- DST (dystonin)
- CCDC144A (coiled-coil domain containing 144A)
- ATP6V0E1 (ATPase H+ transporting V0 subunit e1)
- FBXO24 (F-box protein 24)
- MTMR7 (myotubularin related protein 7)
- MEIS3P1 (Meis homeobox 3 pseudogene 1)
- DPF2 (double PHD fingers 2)
- CPOX (coproporphyrinogen oxidase)
- TALDO1 (transaldolase 1)
- UBR7 (ubiquitin protein ligase E3 component n-recognin 7)
- GBE1 (1,4-alpha-glucan branching enzyme 1)
- KAZN (kazrin, periplakin interacting protein)
- CCP110 (centriolar coiled-coil protein 110)
- ALDH7A1 (aldehyde dehydrogenase 7 family member A1)
- PLS1 (plastin 1)
- BMAL1 (basic helix-loop-helix ARNT like 1)
- TDRD3 (tudor domain containing 3)
- PRNP (prion protein (Kanno blood group))
- LHFPL6 (LHFPL tetraspan subfamily member 6)
- ITGA2B (integrin subunit alpha 2b)
- TGOLN2 (trans-golgi network protein 2)
- NFIB (nuclear factor I B)
- INHBE (inhibin subunit beta E)
- TANC2 (tetratricopeptide repeat, ankyrin repeat and coiled-coil containing 2)
- ITCH (itchy E3 ubiquitin protein ligase)
- NR0B2 (nuclear receptor subfamily 0 group B member 2)
- HUNK (hormonally up-regulated Neu-associated kinase)
- NCR3 (natural cytotoxicity triggering receptor 3)
- TM4SF1 (transmembrane 4 L six family member 1)
- GATA2 (GATA binding protein 2)
- ARID4B (AT-rich interaction domain 4B)
- GATM (glycine amidinotransferase)
- LEPR (leptin receptor)

Down-regulated or lower (71):
- HFE (homeostatic iron regulator)
- EIF3M (eukaryotic translation initiation factor 3 subunit M)
- WNT6 (Wnt family member 6)
- ACTR5 (actin related protein 5)
- HLA-DMA (major histocompatibility complex, class II, DM alpha)
- BTG3 (BTG anti-proliferation factor 3)
- ERG28 (ergosterol biosynthesis 28 homolog)
- ASGR2 (asialoglycoprotein receptor 2)
- NUSAP1 (nucleolar and spindle associated protein 1)
- TRMT5 (tRNA methyltransferase 5)
- PPP2R3C (protein phosphatase 2 regulatory subunit B''gamma)
- APOC4 (apolipoprotein C4)
- EMC7 (ER membrane protein complex subunit 7)
- CEP135 (centrosomal protein 135)
- FRMPD4 (FERM and PDZ domain containing 4)
- NOP14-AS1 (NOP14 antisense RNA 1)
- GATA3 (GATA binding protein 3)
- APOBEC3G (apolipoprotein B mRNA editing enzyme catalytic subunit 3G)
- ABHD2 (abhydrolase domain containing 2, acylglycerol lipase)
- ESS2 (ess-2 spliceosome associated protein)
- FZR1 (fizzy and cell division cycle 20 related 1)
- CD84 (CD84 molecule)
- IL13RA1 (interleukin 13 receptor subunit alpha 1)
- HROB (homologous recombination factor with OB-fold)
- BRCA2 (BRCA2 DNA repair associated)
- CAPZB (capping actin protein of muscle Z-line subunit beta)
- USP14 (ubiquitin specific peptidase 14)
- BLZF1 (basic leucine zipper nuclear factor 1)
- ELF5 (E74 like ETS transcription factor 5)
- AASDHPPT (aminoadipate-semialdehyde dehydrogenase-phosphopantetheinyl transferase)
- FAM149B1 (family with sequence similarity 149 member B1)
- CCDC25 (coiled-coil domain containing 25)
- OLFML2B (olfactomedin like 2B)
- DOK2 (docking protein 2)
- GP9 (glycoprotein IX platelet)
- ATRX (ATRX chromatin remodeler)
- AP3D1 (adaptor related protein complex 3 subunit delta 1)
- ATP6V1D (ATPase H+ transporting V1 subunit D)
- WDR26 (WD repeat domain 26)
- CROCC (ciliary rootlet coiled-coil, rootletin)
- B4GALT7 (beta-1,4-galactosyltransferase 7)
- BGN (biglycan)
- AP1M2 (adaptor related protein complex 1 subunit mu 2)
- TOP2A (DNA topoisomerase II alpha)
- BBX (BBX high mobility group box domain containing)
- CIB2 (calcium and integrin binding family member 2)
- TIPARP (TCDD inducible poly(ADP-ribose) polymerase)
- PSMB10 (proteasome 20S subunit beta 10)
- CRYZ (crystallin zeta)
- SH3BP5 (SH3 domain binding protein 5)
- CDHR5 (cadherin related family member 5)
- CASP3 (caspase 3)
- GNA11 (G protein subunit alpha 11)
- ESRRG (estrogen related receptor gamma)
- LYRM1 (LYR motif containing 1)
- PCM1 (pericentriolar material 1)
- APC2 (APC regulator of Wnt signaling pathway 2)
- BLVRA (biliverdin reductase A)
- CCNH (cyclin H)
- RFX5 (regulatory factor X5)
- DHRS2 (dehydrogenase/reductase 2)
- ADAMTS6 (ADAM metallopeptidase with thrombospondin type 1 motif 6)
- ADCY2 (adenylate cyclase 2)
- BCR (BCR activator of RhoGEF and GTPase)
- CISD1 (CDGSH iron sulfur domain 1)
- CCHCR1 (coiled-coil alpha-helical rod protein 1)
- FASTKD2 (FASTK mitochondrial RNA regulator 2)
- JMJD6 (jumonji domain containing 6, arginine demethylase and lysine hydroxylase)
- CHRNG (cholinergic receptor nicotinic gamma subunit)
- GNPDA1 (glucosamine-6-phosphate deaminase 1)
- MNAT1 (MNAT1 component of CDK activating kinase)

Gene set: CPC013 HA1E 6H-BRD-K11663430-10.0
